Organism: Homo sapiens
Source: Harmonizome dataset LINCS L1000 CMAP CRISPR Knockout Consensus Signatures
Set type: gene perturbation
Association: gene-gene associations by differential expression of gene A following perturbation of gene B
Measurement: gene expression by L1000 assay

Increased expression (249):
GNAS, SSBP2, MAGEA3, KRT5, TCTA, MT1G, MT1X, ANXA1, MT1H, TM4SF1, S100P, CX3CL1, WDR7, KRT14, EIF2S3, DKK1, MT1HL1, LTF, GPM6B, MT2A, MT1F, SLPI, IFI44, AKAP12, CARMIL1,
PCDH9, SERPINB5, IFI44L, MX1, EMP1, FABP7, SIRT3, GABRP, CDKN1A, MT1E, KLF7, SOX9, NELL2, MAGEA12, TENT5A, MTUS1, IFIT3, NFIB, FKBP5, LRRN3, NTRK2, HMOX1, ID3, PDE8B, KRT17,
NEAT1, TRIM29, CFD, SLC7A11, ZMAT3, MBD2, IFIT1, GOLGA8A, INHBB, GAP43, PLCB1, FN1, LMO2, ASAP1, CXCR4, CCN2, HOMER1, ASS1, SPHK1, MYBPC1, CLTB, SERTAD2, CA2, ITGA6, ROBO1,
SLC6A14, TRPS1, GRK5, SLC7A1, CHI3L2, GABRE, RIMS3, MAP4K4, SYNM, TRIM22, COL6A1, SELL, LEF1, ARHGEF3, MSX1, NRCAM, MEN1, COL6A3, CHMP1B, KRT15, LAMP3, LAMB3, SPRR3, EGR2, CSGALNACT1,
SRPX, ARMCX3, EGR1, CHGB, VAMP1, PCOLCE, RBMS1, SEC14L1, DSG3, NRN1, ANXA2P2, OAS2, GBP2, CXADR, TPM2, RELB, ETHE1, PRPH, FCGBP, KRT23, PLAUR, RAD23B, CHPT1, SYBU, HS2ST1,
MME, EDN3, SEPTIN6, BTG3, FXYD5, ADAT1, PI3, MAGEA1, DOK5, RASA4, PAN2, SPTBN1, S100A10, ATF4, CRYAB, BMP4, ISG20, BEX4, STAT1, CHST2, TFRC, STMN2, LHFPL2, A2M, MRC2,
CHI3L1, ID1, ATAD2, CBS, KRT7, ALDH7A1, NR2F1, CTTN, TIMP1, ZFP36L2, DCBLD2, NOLC1, EIF5B, S100A14, MEX3C, PRKCA, ATF3, ATP6V1C1, GANAB, IL2RG, MUC5B, CRK, HSPA1A, HSPD1, HYAL1,
PSAT1, MAPRE2, FOXO1, FEZ1, TWIST1, HEY1, KIF5C, OAS3, NCAM1, PEG10, PRAME, TSPAN31, S100B, MT1M, RBM34, ABHD4, SCRG1, NID1, RETSAT, LAMC2, KYNU, ELF1, SLC12A2, TAP1, MMD,
HIRA, PADI2, CD93, CAST, ETS1, CRABP1, ERAP2, PIGP, COL5A2, SPOCK2, MEOX2, PGD, DLST, SOBP, TUBB2B, CANX, ASPH, MMP7, SERPINA1, TMEM100, COL9A3, ASNS, SPRED2, ALOX5, ADGRL2,
HSPA9, ABHD3, PITX3, FKBP10, TXNL1, DAXX, FABP4, EIF5, AREG, CNOT4, FOXD1, LPIN1, PLK2, MAB21L2, PMP2, THSD7A, RPRD1A, MKNK2, XBP1, PKD1P1, ZBED2, MAOB, BHLHE41, UBE2E3

Decreased expression (248):
MAP7, NVL, BPHL, DEGS1, TPSAB1, SLC3A1, FIS1, MBL2, RNPS1, TSPAN12, PCK1, CCR2, LYN, SFRP4, CDC20, AKR7A2, PYCARD, MYLIP, C6, LGALS2, PRUNE2, CTBP2, ZBTB20, PHTF2, ZDHHC11,
BASP1, GSTA1, TOX3, RNF167, ACSM3, HMGB3, ALDH3A2, CLGN, NPEPL1, TFF3, CITED2, AMH, SYNE1, PLA1A, DIPK1A, PRDX4, AMACR, PTP4A3, BCHE, DUSP1, ABCC4, FAM149A, EMX2, HOPX, GSAP,
DCXR, SLCO4C1, PTPRD, CRYM, SLC17A3, CST7, ZBTB38, COMP, TMEM14B, MRPL12, THBS1, NANOG, RNASE1, TM7SF2, JPT2, SERPINB6, PDLIM3, CKS2, P3H2, IL7, GATA6, SPON2, P2RY14, PIN1, GUCY1A1,
ENPP4, SLC27A2, PHACTR2, MTCL1, ECI2, RRAGA, SPON1, GZMK, CILP, MLPH, NKG7, SLC38A1, HPGD, LGR5, P4HA1, AGTR1, GPX3, GBA3, BCAT2, SGMS1, IMPA2, SLC37A4, SLC22A3, NARF, CRYL1,
MYCL, OSR2, TST, IRF8, IPO13, FBXO11, DAPK1, GCK, PRDX2, DDAH1, FCER1A, LGR4, FXYD2, PRKCZ, AKR1B1, ATP6V1D, NINJ2, ADGRF5, GALNT11, UGT2A3, EHHADH, NPR3, MYB, DSC1, PAGE4,
AKR1C3, PPP3CB, AMD1, ENPP1, FGFR1, LACTB2, FXYD6, ESRP2, FABP6, XCL1, ATP5MF, MRS2, SMPDL3A, CPM, CD300A, RAMP1, PRG2, FAM13A, AKR7A3, OVGP1, PLA2G7, LIN28A, CCNB2, MYO6, PMM1,
TMEM106C, DPP4, CGA, AMIGO2, ENPEP, LXN, HMGN4, RBPJ, COA3, PLOD2, ELOVL5, GLO1, TPPP3, KAT2B, ALDH8A1, RARRES2, FAAH, PSPH, ATP11B, NOTCH2NLA, APMAP, ARG1, DIP2C, SCAND1, VAV3,
GADD45GIP1, MS4A6A, ACTL6A, ABHD17A, RNF5, CENPM, SLC47A1, TPPP, SH3BGRL, TFEC, BBX, CTSK, LCE2B, HOXA10, CYP39A1, ASPN, SLC25A16, CAMK1, GPR18, TRAF5, WFDC2, FBXL5, LST1, KRAS, TULP4,
HPGDS, PLN, RCAN2, NDUFB7, RPA3, NNMT, CIT, TEX30, CD48, CD46, RBM3, HAUS2, FASN, DLGAP5, TMEM165, HOXA11, SNRPB, CEBPA, PDLIM5, GZMA, GNG10, PAEP, PPP1R14B, UTP18, CRLF1,
ANXA4, TFAM, HABP2, HELLS, ACE2, NDUFB2, EPN2, WT1, CREB1, SLC17A1, NXT1, BCL11A, IPO9, NIT2, RACGAP1, LDOC1, COXFA4L2, CNIH4, ZNF395, TTC38, HDAC2, GJB1, MRPS34

Set: CDKN2C
cyclin-dependent kinase inhibitor 2C (p18, inhibits CDK4). The protein encoded by this gene is a member of the INK4 family of cyclin-dependent kinase inhibitors. This protein has been shown to interact with CDK4 or CDK6, and prevent the activation of the CDK kinases, thus function as a cell growth regulator that controls cell cycle G1 progression. Ectopic expression of this gene was shown to suppress the growth of human cells in a manner that appears to correlate with the presence of a wild-type RB1 function. Studies in the knockout mice suggested the roles of this gene in regulating spermatogenesis, as well as in suppressing tumorigenesis. Two alternatively spliced transcript variants of this gene, which encode an identical protein, have been reported. [provided by RefSeq, Jul 2008] (NCBI Entrez Gene Database, 1031)
Link: https://ncbi.nlm.nih.gov/gene/1031
